Organism: Homo sapiens
Source: Harmonizome dataset Tahoe Therapeutics Tahoe 100M Perturbation Atlas
Set type: drug perturbation
Association: gene-drug perturbation associations by differential expression of gene following drug perturbation
Measurement: gene expression by RNA-seq

Increased expression (100):
- VIM (vimentin)
- TAF1D (TATA-box binding protein associated factor, RNA polymerase I subunit D)
- PABPC1 (poly(A) binding protein cytoplasmic 1)
- GAPDH (glyceraldehyde-3-phosphate dehydrogenase)
- HNRNPA2B1 (heterogeneous nuclear ribonucleoprotein A2/B1)
- PTMA (prothymosin alpha)
- EEF2 (eukaryotic translation elongation factor 2)
- ZNF292 (zinc finger protein 292)
- NUP58 (nucleoporin 58)
- RACK1 (receptor for activated C kinase 1)
- TXNRD1 (thioredoxin reductase 1)
- TPX2 (TPX2 microtubule nucleation factor)
- HNRNPH1 (heterogeneous nuclear ribonucleoprotein H1)
- CSNK1A1 (casein kinase 1 alpha 1)
- HSP90AB1 (heat shock protein 90 alpha family class B member 1)
- TOP2A (DNA topoisomerase II alpha)
- DIAPH3 (diaphanous related formin 3)
- YBX3 (Y-box binding protein 3)
- HNRNPC (heterogeneous nuclear ribonucleoprotein C)
- RPL23 (ribosomal protein L23)
- ANKRD28 (ankyrin repeat domain 28)
- GOLGA4 (golgin A4)
- RBM39 (RNA binding motif protein 39)
- RSRC2 (arginine and serine rich coiled-coil 2)
- MKI67 (marker of proliferation Ki-67)
- NPM1 (nucleophosmin 1)
- CALM2 (calmodulin 2)
- PDE4D (phosphodiesterase 4D)
- WAC (WW domain containing adaptor with coiled-coil)
- MATR3 (matrin 3)
- B2M (beta-2-microglobulin)
- HNRNPU (heterogeneous nuclear ribonucleoprotein U)
- NCAPD2 (non-SMC condensin I complex subunit D2)
- CHD1 (chromodomain helicase DNA binding protein 1)
- YBX1 (Y-box binding protein 1)
- NF1 (neurofibromin 1)
- CEP250 (centrosomal protein 250)
- EIF2S2 (eukaryotic translation initiation factor 2 subunit beta)
- CENPF (centromere protein F)
- PNISR (PNN interacting serine and arginine rich protein)
- ANKHD1 (ankyrin repeat and KH domain containing 1)
- RPL12 (ribosomal protein L12)
- JMJD1C (jumonji domain containing 1C)
- SREK1 (splicing regulatory glutamic acid and lysine rich protein 1)
- KTN1 (kinectin 1)
- PPFIA1 (PPFI scaffold protein A1)
- SET (SET nuclear proto-oncogene)
- BIRC3 (baculoviral IAP repeat containing 3)
- MARCHF6 (membrane associated ring-CH-type finger 6)
- SMYD3 (SET and MYND domain containing 3)
- KIF5B (kinesin family member 5B)
- ARHGEF12 (Rho guanine nucleotide exchange factor 12)
- AHCTF1 (AT-hook containing transcription factor 1)
- LOC112694756 (uncharaterized LOC112694756)
- XPO1 (exportin 1)
- CANX (calnexin)
- SF3B1 (splicing factor 3b subunit 1)
- SMC4 (structural maintenance of chromosomes 4)
- HMMR (hyaluronan mediated motility receptor)
- PHIP (PHIP subunit of CUL4-Ring ligase complex)
- PHC3 (polyhomeotic homolog 3)
- MKLN1 (muskelin 1)
- PRKAR1A (protein kinase cAMP-dependent type I regulatory subunit alpha)
- R3HDM1 (R3H domain containing 1)
- YAP1 (Yes1 associated transcriptional regulator)
- CUL4B (cullin 4B)
- MYH9 (myosin heavy chain 9)
- HILPDA (hypoxia inducible lipid droplet associated)
- BDP1 (BDP1 general transcription factor IIIB subunit)
- DLG1 (discs large MAGUK scaffold protein 1)
- HJURP (Holliday junction recognition protein)
- RSF1 (remodeling and spacing factor 1)
- SETD5 (SET domain containing 5)
- NPTN (neuroplastin)
- DERA (deoxyribose-phosphate aldolase)
- PPIG (peptidylprolyl isomerase G)
- PRPF40A (pre-mRNA processing factor 40A)
- GIGYF2 (GRB10 interacting GYF protein 2)
- AKAP12 (A-kinase anchoring protein 12)
- MIS18BP1 (MIS18 binding protein 1)
- TM9SF2 (transmembrane 9 superfamily member 2)
- KDM2A (lysine demethylase 2A)
- ANKRD36 (ankyrin repeat domain 36)
- PRC1 (protein regulator of cytokinesis 1)
- PRKDC (protein kinase, DNA-activated, catalytic subunit)
- ITGB1 (integrin subunit beta 1)
- IQGAP1 (IQ motif containing GTPase activating protein 1)
- TAF15 (TATA-box binding protein associated factor 15)
- RNF145 (ring finger protein 145)
- TPR (translocated promoter region, nuclear basket protein)
- RIMKLB (ribosomal modification protein rimK like family member B)
- KIAA1328 (KIAA1328)
- COG5 (component of oligomeric golgi complex 5)
- HSPD1 (heat shock protein family D (Hsp60) member 1)
- BPTF (bromodomain PHD finger transcription factor)
- ARIH1 (ariadne RBR E3 ubiquitin protein ligase 1)
- CEP57 (centrosomal protein 57)
- TTK (TTK protein kinase)
- SLMAP (sarcolemma associated protein)
- ERBIN (erbb2 interacting protein)

Decreased expression (100):
- FNDC3B (fibronectin type III domain containing 3B)
- PLOD2 (procollagen-lysine,2-oxoglutarate 5-dioxygenase 2)
- INTS6 (integrator complex subunit 6)
- HMGA2 (high mobility group AT-hook 2)
- KCNMA1 (potassium calcium-activated channel subfamily M alpha 1)
- CD55 (CD55 molecule (Cromer blood group))
- EGFR (epidermal growth factor receptor)
- SERPINE2 (serpin family E member 2)
- MTHFD1L (methylenetetrahydrofolate dehydrogenase (NADP+ dependent) 1 like)
- PCED1B (PC-esterase domain containing 1B)
- TPT1 (tumor protein, translationally-controlled 1)
- AGAP1 (ArfGAP with GTPase domain, ankyrin repeat and PH domain 1)
- AHNAK (AHNAK nucleoprotein)
- TANC2 (tetratricopeptide repeat, ankyrin repeat and coiled-coil containing 2)
- PRR16 (proline rich 16)
- SH3KBP1 (SH3 domain containing kinase binding protein 1)
- BRIP1 (BRCA1 interacting DNA helicase 1)
- ZSWIM6 (zinc finger SWIM-type containing 6)
- IER3 (immediate early response 3)
- ANGPTL4 (angiopoietin like 4)
- ATG7 (autophagy related 7)
- PRKCA (protein kinase C alpha)
- HIVEP2 (HIVEP zinc finger 2)
- DENND1A (DENN domain containing 1A)
- SLC38A2 (solute carrier family 38 member 2)
- NPAS2 (neuronal PAS domain protein 2)
- SQSTM1 (sequestosome 1)
- VCL (vinculin)
- SLC35F3 (solute carrier family 35 member F3)
- SVIL (supervillin)
- ELOF1 (elongation factor 1)
- ZBTB20 (zinc finger and BTB domain containing 20)
- GPC5 (glypican 5)
- RAI14 (retinoic acid induced 14)
- SPOCK1 (SPARC (osteonectin), cwcv and kazal like domains proteoglycan 1)
- IGF2 (insulin like growth factor 2)
- CEMIP2 (cell migration inducing hyaluronidase 2)
- RPS6KA2 (ribosomal protein S6 kinase A2)
- FMN1 (formin 1)
- ASPH (aspartate beta-hydroxylase)
- IMMP2L (inner mitochondrial membrane peptidase subunit 2)
- NABP1 (nucleic acid binding protein 1)
- FLNB (filamin B)
- N4BP2L2 (NEDD4 binding protein 2 like 2)
- PODXL (podocalyxin like)
- RUNX1 (RUNX family transcription factor 1)
- AEBP2 (AE binding protein 2)
- KLF3 (KLF transcription factor 3)
- DCBLD2 (discoidin, CUB and LCCL domain containing 2)
- TRIO (trio Rho guanine nucleotide exchange factor)
- LRRC23 (leucine rich repeat containing 23)
- APOLD1 (apolipoprotein L domain containing 1)
- ITGAV (integrin subunit alpha V)
- NT5E (5'-nucleotidase ecto)
- SEMA3C (semaphorin 3C)
- PLEK2 (pleckstrin 2)
- NINL (ninein like)
- PUM1 (pumilio RNA binding family member 1)
- JAZF1 (JAZF zinc finger 1)
- LPP (LIM domain containing preferred translocation partner in lipoma)
- LAMA5 (laminin subunit alpha 5)
- COL5A1 (collagen type V alpha 1 chain)
- ANKS1B (ankyrin repeat and sterile alpha motif domain containing 1B)
- KPNA4 (karyopherin subunit alpha 4)
- PMEPA1 (prostate transmembrane protein, androgen induced 1)
- THBS1 (thrombospondin 1)
- NEDD4L (NEDD4 like E3 ubiquitin protein ligase)
- CDR2 (cerebellar degeneration related protein 2)
- PALM2AKAP2 (PALM2 and AKAP2 fusion)
- WDFY3 (WD repeat and FYVE domain containing 3)
- USP53 (ubiquitin specific peptidase 53)
- DDX5 (DEAD-box helicase 5)
- WNT2B (Wnt family member 2B)
- DOCK3 (dedicator of cytokinesis 3)
- PAG1 (phosphoprotein membrane anchor with glycosphingolipid microdomains 1)
- ABR (ABR activator of RhoGEF and GTPase)
- CNIH3 (cornichon family AMPA receptor auxiliary protein 3)
- PDGFA (platelet derived growth factor subunit A)
- UAP1 (UDP-N-acetylglucosamine pyrophosphorylase 1)
- DPYD (dihydropyrimidine dehydrogenase)
- CAMK4 (calcium/calmodulin dependent protein kinase IV)
- BCAR3 (BCAR3 adaptor protein, NSP family member)
- PCNX4 (pecanex 4)
- LNPEP (leucyl and cystinyl aminopeptidase)
- SOD2 (superoxide dismutase 2)
- ZC3H12C (zinc finger CCCH-type containing 12C)
- TRAM2 (translocation associated membrane protein 2)
- FBXL2 (F-box and leucine rich repeat protein 2)
- RABGEF1 (RAB guanine nucleotide exchange factor 1)
- STXBP5 (syntaxin binding protein 5)
- TARS3 (threonyl-tRNA synthetase 3)
- UBE2E1 (ubiquitin conjugating enzyme E2 E1)
- NRG1 (neuregulin 1)
- SERPINB6 (serpin family B member 6)
- TSC22D1 (TSC22 domain family member 1)
- FMNL2 (formin like 2)
- SRGAP1 (SLIT-ROBO Rho GTPase activating protein 1)
- CDC42 (cell division cycle 42)
- ZNF407 (zinc finger protein 407)
- UGGT2 (UDP-glucose glycoprotein glucosyltransferase 2)

Set: Citalopram (hydrobromide)_SW 1271
Citalopram (hydrobromide) perturbation in SW 1271 cell line (Tahoe Therapeutics)
